Organism: Homo sapiens
Source: Enrichr library LINCS L1000 Chem Pert
Set type: genes differentially expressed after treatment with a drug or compound
Resource: https://clue.io/

Up-regulated or higher (34):
ABAT ABCA1 AKT1 ANKRA2 ANKRD12 APOE ATP2A2 ATP6V0C B3GALT1 BNC2 C2orf72 CACTIN CANT1 CASKIN2 CCL5 CD81 CDHR1 CDKN2D CEP97 CLN3 CNOT4 EP300 ERGIC3 ERLIN1 KCND3
LOXL1 METTL4 NOC2L PKP3 POLD4 RAB27A RPAP1 SYNGR3 TMEM258

Down-regulated or lower (17):
NPM1 MTCL1 NPM3 GMFB IGFBP1 PRAMEF11 GM2A ICMT CASP1 CALU IMPG1 NOX4 EIF2B3 CD27 PPP2R5C IPO13 CUL9

Set: CPC012 VCAP 24H-BRD-K05562558-10.0
